GSE157894 2 V 0 CYSTINE HUMAN
Homo sapiens, Enrichr library RummaGEO DrugPerturbations 2025

Study: GSE157894
Set type: genes differentially expressed after treatment with a drug or compound
Resource: https://rummageo.com/

Up-regulated or higher (1220):
ABCA2, ABCD3, ABHD12, ACBD7, ACE2, ACER3, ACOT7, ACSL3, ACTL10, ACTR5, ADAM10, ADCK2, ADGRB2, ADIRF, ADRM1, AGBL5, AGFG2, AGL, AGO1, AGPAT2, AGPS, AGRN, AHSA1, AIF1L, AK1,
AK3, AKAP5, AKT2, ALAD, ALDH1B1, ALDH3A2, ALDH7A1, ALDH9A1, ALYREF, AMDHD2, ANAPC15, ANAPC5, ANKFY1, ANKRD13D, ANKRD39, ANKRD52, ANKRD9, ANXA6, AP1S1, AP2M1, AP2S1, APCDD1L, APEH, APEX2, APLN,
APOBEC3B, APOBEC3C, ARF3, ARHGAP11A, ARL3, ARMC6, ARPC1B, ARPP19, ARRB1, ARRB2, ARV1, ASF1B, ASIC1, ASPH, ATAD2, ATAD3B, ATAD5, ATL2, ATP11C, ATP5MC3, ATP5ME, ATP5MG, AUH, AURKB, B4GALT1,
B4GAT1, BABAM1, BACE2, BAG2, BANF1, BARD1, BCAN, BCAT2, BCL2L12, BCLAF1, BDH1, BID, BIRC3, BIRC5, BLM, BLMH, BLVRA, BMAL2, BOP1, BPGM, BPIFB1, BRCA1, BRF1, BRI3BP, BRIP1,
BSG, BTBD6, BTN3A1, BTN3A2, BTN3A3, BUB1, BUB1B, BZW1, C11orf98, C18orf54, C19orf25, C19orf53, C1orf159, C21orf58, C2CD5, C2orf76, CA12, CA2, CADM1, CALM1, CALM3, CALR, CAMK2G, CAND1, CAPN1,
CAPZB, CARHSP1, CARMIL1, CARNMT1, CASP2, CASP8AP2, CAV1, CAVIN1, CBR1, CBR3, CBX2, CBX3, CCAR2, CCDC124, CCDC134, CCDC138, CCDC85B, CCDC86, CCNA2, CCNB1, CCND3, CCNE2, CCSAP, CCT7, CD276,
CD320, CD81, CD83, CDC123, CDC23, CDC25A, CDC42, CDC45, CDC6, CDC7, CDCA5, CDCA7, CDH24, CDHR3, CDK2, CDK2AP1, CDKN3, CELSR2, CENPH, CENPM, CENPN, CENPO, CENPU, CENPV, CENPX,
CEP128, CEP162, CEP78, CERK, CFAP57, CGN, CHAC2, CHAF1A, CHAF1B, CHDH, CHEK1, CHML, CHMP1A, CHMP7, CHRFAM7A, CHRNA5, CHST14, CHTF18, CHUK, CIAPIN1, CKS2, CLEC1B, CLPP, CLSPN, CLU,
CMBL, CNOT7, CNOT9, COA7, COASY, COL9A3, COMMD5, COPRS, COPS4, COPS6, COPS9, COQ3, CORIN, CORO1A, COX5B, COX6A1, COX7A2, CPAP, CPNE3, CPOX, CPT1C, CRABP2, CSE1L, CSNK1G2, CST3,
CSTB, CTDSPL, CTDSPL2, CTNNAL1, CTNNBIP1, CTSA, CTSH, CTSV, CTU2, CTXN1, CUTA, CXXC5, CYB561A3, CYB5B, CYP51A1, CYREN, DAG1, DBF4, DBF4B, DBI, DBNL, DCAF16, DCK, DCTN5, DCTPP1,
DDAH2, DDB2, DDIAS, DDX23, DDX46, DEPDC1, DEPDC1B, DGCR8, DHCR24, DHCR7, DHFR, DHX15, DHX37, DHX57, DHX9, DIXDC1, DLAT, DMAC2, DMBX1, DNA2, DNAAF3, DNAJC5, DNM2, DNMT1, DOK1,
DONSON, DPY30, DPYSL2, DRAP1, DSCC1, DTL, DTYMK, DUSP7, DUT, DYNC2I2, DYNLL1, DYRK2, E2F1, E2F2, E2F8, EARS2, ECM1, EDC3, EDRF1, EEIG2, EFCAB14, EFHD2, EFNA3, EHBP1L1, EHMT2,
EIF2AK1, EIF2AK2, EIF3B, EIF5, ELAC2, ELOVL6, ELP5, EMC8, EML4, EMP2, ENO1, EOGT, EPB41L2, ERAL1, ERAP2, ERBB3, ERCC1, ERCC6L, ERH, ESCO2, ESYT1, ETF1, EXO1, EXOC5, EXOC6,
FABP5, FADS2, FAM111A, FANCA, FANCC, FANCD2, FANCE, FANCG, FANCI, FARP2, FASTKD4, FBXO5, FBXO9, FBXW2, FDPS, FEN1, FGD3, FGFR4, FHOD1, FIGNL1, FIRRM, FJX1, FKBP3, FKBP4, FKBP5,
FLOT2, FN3KRP, FOXM1, FOXRED1, FOXRED2, FSBP, FSCN1, FUBP1, FZD4, FZD9, GALK1, GALNT11, GAS1, GCSH, GDI2, GEMIN4, GEN1, GFER, GGA2, GGH, GINS1, GINS2, GINS4, GLB1L2, GLMN,
GLO1, GLRX5, GLS2, GLUL, GLYAT, GMNN, GMPS, GNAI2, GNB2, GNB5, GNL1, GNPTAB, GNS, GOLIM4, GPD2, GPNMB, GPRIN1, GPS1, GPX1, GPX4, GRTP1, GRWD1, GSK3A, GSTCD, GSTP1,
GTF2A2, GTF2I, GTF3C4, GTF3C6, GUK1, H1-10, H1-2, H2AC12, H2AX, H2AZ2, H2BC13, H2BC5, H2BC9, H3-3B, H3C7, H4C15, HACD2, HACD3, HADH, HAUS1, HAUS6, HAUS7, HCFC1R1, HDGFL2, HDHD5,
HELLS, HERC6, HFE, HGH1, HIP1, HMCES, HMGCR, HMGN2, HMGN3, HMSD, HNRNPD, HOMER3, HOXC5, HPDL, HRNR, HS2ST1, HSBP1, HSD17B10, HSD3B7, HSP90AA1, HSPA14, HSPA4, HSPA8, HSPD1, HSPE1,
HYAL2, ICAM3, ICMT, IDH2, IDH3A, IDH3G, IER5L, IFI30, IFIT1, IFITM2, IFITM3, IFNGR2, IFT70B, IGFBP2, IKBIP, IL17RB, IL17RC, IL27RA, IMP4, IMPDH1, INCENP, INF2, INPP5A, INSIG1, IPO11,
IPO8, IPO9, IREB2, IRF1, ISG15, ITGA6, ITGAE, ITGB1BP1, ITGB3BP, ITPKA, ITPKB, JMJD8, JPT1, JPT2, KANK2, KAT2A, KBTBD4, KCNJ13, KCNK5, KCNN4, KCNQ5, KCTD17, KCTD3, KCTD9, KDELR3,
KDM1A, KHK, KIAA0319, KIAA1143, KIAA2013, KIF11, KIF15, KIF18B, KIF20A, KIF22, KIF23, KIF2C, KIF4A, KIF9, KIFBP, KIFC1, KIRREL3, KLHDC3, KLHL23, KNL1, KTN1, L2HGDH, LANCL1, LARS2, LASP1,
LBR, LDAH, LDHA, LDLR, LGALS1, LGR4, LIN9, LITAF, LLGL2, LMAN2, LMAN2L, LMBR1, LMNA, LMNB1, LMNB2, LOC112694756, LPCAT1, LPCAT2, LPIN1, LRIG1, LRR1, LRRC3, LRRC40, LRRC45, LRRC8C,
LRRCC1, LSM1, LSM3, LSM4, LY6E, LYPLA2, LZTS2, MACROH2A1, MAD2L1, MAP1LC3C, MAP3K20, MAP3K5, MAP6D1, MAPK3, MAPK9, MAPRE2, MARCKSL1, MARVELD2, MASTL, MAZ, MBNL1, MBNL3, MCAT, MCM10, MCM3,
MCM4, MCM5, MCM7, MCMBP, MCOLN2, MCRS1, MCUB, MDC1, MDM2, MELK, METAP2, METTL16, METTL21A, METTL2A, MGAT5, MGME1, MICB, MICOS10, MICOS10-NBL1, MIPEP, MKI67, MLEC, MLLT6, MMS22L, MNS1,
MOB1A, MORN2, MOV10, MPIG6B, MRFAP1, MRI1, MRPL11, MRPL12, MRPL14, MRPL16, MRPL20, MRPL30, MRPL34, MRPL37, MRPL39, MRPL4, MRPL43, MRPL52, MRPS15, MRPS26, MRPS34, MRS2, MRTO4, MSH2, MSH6,
MSRB1, MTAP, MTBP, MTCL1, MTERF2, MTFP1, MTMR2, MYB, MYBL2, MYDGF, MYEOV, MYO10, MYO19, MYO1B, MYORG, NAA15, NAA16, NAP1L4, NASP, NAT8, NAXE, NCAPD2, NCAPD3, NCAPG, NCAPG2,
NCAPH, NCAPH2, NCS1, NDC1, NDE1, NDUFA3, NDUFA8, NDUFB2, NDUFB3, NDUFB6, NDUFC1, NDUFC2, NDUFS5, NDUFS6, NDUFV2, NECTIN1, NEDD8, NELFCD, NEMP1, NES, NFIA, NFKBIE, NFYA, NHERF1, NHERF2,
NHP2, NIBAN2, NIN, NLN, NLRC5, NME1, NME2, NME4, NOC2L, NOP9, NPEPPS, NPLOC4, NPPC, NPR2, NRAS, NRGN, NRM, NT5DC1, NT5DC2, NTHL1, NTN1, NTNG2, NUBP2, NUCB1, NUCKS1,
NUDT1, NUDT21, NUDT8, NUF2, NUP107, NUP160, NUP205, NUTF2, NXN, OAS3, OAZ1, OAZ2, OGFR, OGG1, OIP5, ORAI2, OSBPL10, OSBPL3, OST4, OTUB1, OTULIN, P2RY2, P3H3, PAFAH1B1, PAFAH1B3,
PAGR1, PALM3, PANK1, PANX1, PAPOLA, PARK7, PARP1, PARPBP, PAXIP1, PBK, PCDH18, PCDHB8, PCLAF, PCNA, PCNT, PCSK9, PCYOX1, PDE4B, PDE5A, PDE7A, PDIA4, PDIA6, PDK3, PDLIM2, PDS5B,
PEBP1, PFAS, PFKFB4, PFN1, PGAM4, PGAM5, PGP, PHB2, PHETA1, PHF19, PHGDH, PHKG2, PHTF1, PHTF2, PIDD1, PIK3AP1, PIK3R3, PIM2, PIP4K2B, PIP4P2, PKM, PKMYT1, PKN2, PLA2G15, PLCB3,
PLEK2, PLEKHJ1, PLK1, PLK4, PLOD1, PMPCA, PNKD, POC1A, POLA1, POLD1, POLDIP3, POLE, POLK, POLR1A, POLR1B, POLR2C, POLR2E, POLR2F, POLR2J, POLR2L, POLR3K, POMP, POP7, PPHLN1, PPIH,
PPM1J, PPP1CA, PPP1R12B, PPP1R16A, PPP2R1B, PPP2R5D, PPP4R1, PPP4R3A, PPP5C, PRAME, PRDX2, PRDX3, PRELID1, PRICKLE1, PRMT1, PROB1, PROS1, PRP4K, PRPF38B, PRPS2, PRR3, PRXL2B, PSMA2, PSMA4, PSMA7,
PSMB2, PSMB3, PSMB5, PSMB6, PSMB7, PSMC2, PSMC3, PSMD1, PSMD3, PSMD5, PSME2, PSMG1, PSMG3, PSPC1, PSRC1, PTGES2, PTGES3, PTGES3L, PTGFRN, PTGR3, PTK7, PTPRA, PUF60, PUS1, PWWP3A,
PYGO2, QDPR, RAB11A, RAB12, RAB15, RAB26, RAB33B, RAB3IP, RAB8A, RABL6, RAD18, RAD21, RAD51, RAD54B, RAD54L, RAD9A, RALB, RALY, RANBP1, RANGAP1, RAP1A, RAPGEF5, RAVER2, RBBP7, RBL1,
RBM12, RBM14-RBM4, RBM38, RBM42, RCC1, RCC1L, RECQL4, REEP2, REXO2, RFC2, RFC3, RFC4, RFC5, RFWD3, RFX7, RHOG, RIDA, RIN1, RINT1, RITA1, RMI1, RNASE1, RNASEH1, RNF138, RNF216,
RNF26, ROGDI, RPP25, RPP40, RPS6KA1, RPS6KA4, RPS6KB1, RPUSD1, RPUSD2, RRAD, RRM1, RRM2, RRP7A, RSBN1L, RTEL1, RTF1, RTN3, RTTN, RUSC1, RUVBL2, S100A6, S100A9, SAC3D1, SACK1B, SACK1D,
SAE1, SAMD1, SAPCD2, SASS6, SCAMP5, SCARA3, SCD, SCD5, SDC1, SDF2L1, SDHA, SELENOH, SELENOO, SELENOW, SENP1, SEPTIN11, SEPTIN2, SERF2, SERPINH1, SETMAR, SFPQ, SFR1, SFXN1, SFXN5, SGO1,
SGO2, SH2B1, SH3D19, SHANK1, SHCBP1, SHLD2, SHMT1, SHPK, SIPA1, SIRPA, SKA2, SKA3, SLAIN2, SLBP, SLC16A10, SLC16A2, SLC16A3, SLC17A9, SLC25A1, SLC25A10, SLC25A11, SLC25A15, SLC29A1, SLC2A4RG, SLC35B2,
SLC35C1, SLC35E3, SLC35G1, SLC37A1, SLC37A4, SLC39A1, SLC39A10, SLC39A4, SLC44A1, SLC4A7, SLC5A3, SLC5A6, SLC61A1, SLC6A6, SLC7A2, SLC7A6, SLCO4A1, SLF1, SLIRP, SLMAP, SMAP2, SMARCA5, SMARCB1, SMC1A, SMC4,
SMCHD1, SMPD4, SMYD5, SNRNP25, SNRNP40, SNRNP70, SNRPA1, SNRPB, SNRPC, SNRPD2, SNRPE, SNRPF, SNTB2, SNX11, SNX17, SNX7, SOAT2, SOCS5, SOD1, SOD2, SON, SOS1, SOWAHC, SPAG5, SPATA33,
SPC24, SPC25, SPDL1, SPIDR, SPINDOC, SPMIP6, SPOPL, SPPL2A, SPRYD4, SQLE, SREBF2, SRRM1, SRSF1, SRSF2, ST6GALNAC6, STARD4, STARD9, STIL, STIMATE, STIP1, STK26, STK39, STMN3, STRADB, STRN,
STX10, STX17, SUCLA2, SUCLG2, SUGT1, SUMO2, SURF2, SUV39H1, SUV39H2, SUZ12, SZRD1, TAB1, TACC3, TACR1, TAF2, TAF5L, TAFA3, TAGLN2, TBC1D31, TBCD, TBL1XR1, TBL3, TCAF1, TECR, TEDC2,
TESC, TFDP1, TFRC, TGFBRAP1, THAP11, THAP7, THEM6, THOC3, THOP1, THRA, TIMCC, TIMELESS, TIMM21, TIMM50, TJP2, TJP3, TK1, TKT, TLCD4, TMA7, TMC5, TMEM106C, TMEM109, TMEM11, TMEM14A,
TMEM158, TMEM160, TMEM164, TMEM203, TMEM222, TMEM223, TMEM97, TMPO, TMSB10, TMUB1, TMX1, TNFAIP8, TOMM22, TOMM40, TOMM5, TOMM6, TONSL, TOP1, TOPBP1, TOR3A, TOR4A, TP73, TPGS2, TPM3, TRABD2A,
TRAIP, TRAM2, TRAPPC1, TRAPPC10, TRAPPC3, TRERF1, TRIAP1, TRIP13, TRIP6, TRIR, TRMT112, TRMT2A, TRMU, TROAP, TRUB2, TSEN34, TSPAN6, TSR3, TTC12, TTC7A, TTF2, TUBA1B, TUBA4A, TUBB, TUBB3,
TUBB4B, TUBGCP4, TUSC2, TWF2, TXNDC17, TXNL4A, TXNRD3, TYMS, TYRO3, U2AF2, UBAC1, UBAP2L, UBE2L5, UBE2L6, UBL4A, UBL5, UBR7, UCP2, UFD1, UHRF1, UNC119, UNG, UQCC1, UQCC3, UQCR10,
UQCRQ, USB1, USP1, USP13, USP39, USP48, USP5, UTP20, UXT, VANGL1, VASH2, VAV2, VOPP1, VPS72, VRK1, WDHD1, WDR4, WDR5, WDR62, WDR76, XPO1, XRCC2, XRCC3, YWHAE, ZDHHC18,
ZDHHC20, ZDHHC3, ZGPAT, ZGRF1, ZMYM3, ZMYND19, ZNF205, ZNF207, ZNF367, ZNF385B, ZNF428, ZNF570, ZNF618, ZNF652, ZNF83, ZNHIT1, ZNRD2, ZNRF1, ZWILCH, ZWINT

Down-regulated or lower (1034):
AARS1, AATF, ABCC4, ABI1, ABL1, ABL2, ACD, ACOT9, ACP7, ACSL4, ACSL5, ACTR10, ACTR1B, ACVR1, ADAM9, ADAMTSL1, ADCY7, ADORA2B, ADPRH, AEN, AFDN, AGA, AGO4, AIG1, AIRIM,
AK1, AKAP12, AKIP1, AKIRIN2, AKTIP, ALDH4A1, ALDH6A1, ALKBH8, ALOXE3, ALPL, AMOTL2, AMPD3, ANAPC13, ANAPC16, ANGPT4, ANK2, ANKMY1, ANKRD11, ANKRD13A, ANKS3, ANKZF1, ANXA1, ANXA5, AOX1, AP1AR,
AP1G2, APBB2, APOL6, ARFGAP3, ARFGEF2, ARHGAP9, ARHGEF17, ARHGEF2, ARMCX3, ARRDC4, ARSD, ARSJ, ASB1, ASCC1, ASNS, ASS1, ATAD1, ATF3, ATF6, ATF6B, ATG2B, ATP11A, ATP11B, ATP13A2, ATP6AP2,
ATP6V0A1, ATP6V1B2, ATP6V1E2, ATP6V1H, ATP9A, ATXN3, ATXN7, AZIN2, BABAM2, BACH2, BBC3, BBS1, BCAR3, BCAS2, BCKDHA, BCL10, BCL2L1, BCL2L2, BECN1, BEND7, BEST3, BIRC2, BKGD, BLOC1S3, BLOC1S6,
BLTP3A, BLZF1, BNIP2, BORCS7, BRIP1, BTAF1, BTG1, BUB3, C1RL, C2orf42, C6orf132, C8orf34, C9orf72, CA5B, CACNA1F, CALCOCO1, CALCOCO2, CALU, CAMK2B, CAMK2D, CAMLG, CARS1, CASP4, CBFA2T2, CBLN2,
CBX7, CC2D1A, CC2D1B, CCDC126, CCDC174, CCDC190, CCDC50, CCDC59, CCDC91, CCDC93, CCDC97, CCNB1IP1, CCNJ, CCPG1, CCS, CCZ1B, CD163L1, CD55, CDC42BPA, CDC73, CDK4, CDKN1B, CEBPB, CEBPG, CENATAC,
CEP164, CFAP263, CFAP54, CFAP58, CFAP70, CFAP73, CFAP97, CHAC1, CHIC2, CHKA, CHMP2B, CHMP4B, CHMP4C, CHRNA9, CITED2, CLCN6, CLDN12, CLDN15, CLEC2D, CLIC4, CLTCL1, CNIH1, CNPPD1, CNST, CNTN4,
COG5, COLEC11, COLGALT2, COMT, COPA, COPB1, COPS7A, CORO1C, COX19, COX7A2L, CPEB4, CREB5, CREBRF, CRELD1, CRIM1, CRNKL1, CRY1, CSGALNACT2, CSNK1E, CSNK1G3, CSNK2A2, CSTA, CTBS, CTC1, CUEDC1,
CUL9, CXXC1, CYB5R4, CYCS, CYLD, CYP20A1, CYP4V2, CZIB, DAPK3, DCAF10, DCDC2, DCTN2, DCTN4, DDIT4, DDX56, DEDD, DENND5A, DENR, DESI2, DGAT2, DGKA, DGKI, DHRS12, DIS3, DLC1,
DNAJB11, DNAJB2, DNAJB9, DNAJC10, DNAJC12, DNAJC18, DNAJC6, DNAL4, DNASE2, DOCK4, DRAM1, DRD5, DSCAM, DUSP16, DUSP22, DUSP3, DUSP5, DUSP8, DYNLT3, E2F5, EAF1, EDF1, EEF1G, EFL1, EGFL7,
EIF1, EIF1B, EIF2B2, EIF3A, EIF3C, EIF3G, EIF4EBP1, EIF5A2, EIF6, ELMO2, EMP1, ENC1, ENTPD4, ENTPD7, EPC1, EPRS1, ERFE, ERLIN1, ERMARD, ERN1, ERP29, ERRFI1, ETV5, EVI5, EVI5L,
EXOC1, EXOSC1, EXOSC8, EXPH5, EZH1, EZR, FAM13B, FAM167A, FAM171B, FAM221A, FAM221B, FAM241A, FAM24B, FAR1, FBXO32, FGFR1, FHL2, FICD, FIP1L1, FKBP15, FLCN, FLII, FLNB, FLOT1, FNDC3A,
FNTA, FOSL1, FOSL2, FOXD1, FOXO3, FOXQ1, FRA10AC1, FRAS1, FSTL3, FXR2, FYN, FYRD1, GAB2, GABARAPL1, GABARAPL2, GABRB3, GABRG1, GADD45A, GADD45B, GARS1, GART, GAS2L3, GATA6, GBA1, GCC1,
GDAP1L1, GDAP2, GDPD1, GFPT1, GGCX, GGPS1, GK, GLI4, GLIPR1, GLRX, GLRX2, GMNN, GNG12, GNPDA1, GNPNAT1, GOLGA8B, GOLT1A, GPR108, GPRASP1, GPSM1, GPT2, GPX8, GRB10, GRIPAP1, GRPEL2,
GTF2H3, GTF3C3, GTPBP10, GTPBP2, GYG1, GZF1, H4C15, H6PD, HAX1, HCN4, HDAC9, HEATR6, HEMK2, HERC4, HERPUD1, HEY1, HGS, HINFP, HINT3, HLA-B, HLCS, HM13, HMGCL, HMOX1, HNF4G,
HOOK2, HOXB9, HSPA13, HSPB6, HSPBAP1, IARS1, IBTK, IDS, IER3, IFITM10, IFNGR1, IFRD1, IFT38, IFT43, IGF2BP2, IGF2R, IMPACT, ING3, INHBE, INPP1, INPP5K, INSR, INTS12, IPO13, IQCB1,
IRAK4, ISG20, ITFG2, ITGA5, ITGAX, ITPKC, ITPR3, ITPRIP, ITSN2, JAG1, JDP2, JMJD1C, JOSD1, JRKL, KANSL1, KCNAB2, KCNH8, KCNK1, KCNQ3, KCTD15, KDM3A, KDM4A, KDM4C, KDM5A, KDM5B,
KDM6B, KDM7A, KHNYN, KLF15, KLF2, KLF3, KLF4, KLF6, KLF9, KLHL21, KLHL24, KPNA4, KRCC1, KRTAP4-16, LACC1, LAMA1, LAMB3, LAMC2, LARS1, LCN1, LEMD2, LIF, LIMA1, LIX1L, LMBRD2,
LMNB2, LMO4, LOC102724428, LONRF1, LPIN2, LRATD2, LRP11, LRP12, LRRC8D, LRRFIP1, LRRFIP2, LTO1, LURAP1L, LY96, LYPLAL1, LYRM1, LZTS3, MADCAM1, MAFF, MAFG, MAP1LC3B, MAP3K7CL, MAP7D3, MAPK13, MAPKAPK2,
MARS1, MAX, MBD1, MCCC1, MCFD2, MCTP1, MECOM, MED10, MED23, MED8, MEF2A, METTL4, MEX3C, MGLL, MITF, MLH3, MMAB, MMP1, MOCOS, MON1B, MORN4, MOSPD1, MRAS, MREG, MROH1,
MSL3B, MTHFD1L, MTHFD2, MTHFR, MTIF2, MTURN, MTX2, MUS81, MVP, MXD1, MXI1, MYO3B, NABP1, NARS1, NATD1, NAV2, NBR1, NCK1, NCOA7, NDST2, NECAB2, NECAP1, NEDD4L, NEK9, NEMP2,
NFIL3, NFKBIZ, NFXL1, NGRN, NHSL1, NIFK, NIPAL3, NIT1, NMI, NMRK1, NOAZFP, NOP53, NPC1, NPIPB2, NPIPB3, NQO2, NR1D2, NR2C1, NR4A1, NRBF2, NRP1, NSUN4, NT5C2, NTN5, NUDT16,
NUPR1, OAF, OGA, OGFRL1, OGT, OLAH, OPLAH, OSER1, OSTM1, P2RX3, PAFAH2, PALM2AKAP2, PAPOLG, PAPPA2, PCK2, PCMTD2, PCNX2, PCNX4, PDCD1LG2, PDCD4, PDE4D, PDE4DIP, PDE6D, PDF, PDPK1,
PEA15, PFKFB2, PGPEP1, PHF8, PHGDH, PHKA1, PHLDA1, PHYKPL, PI4K2A, PICALM, PICK1, PIGG, PIK3C3, PITPNB, PJA1, PJA2, PLA2G6, PLAGL1, PLCXD1, PLD3, PLEKHM1, PLG, PLPP5, PLRG1, PMAIP1,
PNKD, PNPLA2, PNPLA8, PNRC2, POLI, POLR2M, POLR3C, POLR3D, POLR3E, PPFIBP1, PPM1B, PPP1R15A, PPP1R3B, PPP2R5B, PPP3CA, PRAF2, PRELID3A, PRELID3B, PRKAG2, PRNP, PROSER1, PSAT1, PSMD4, PSMD8, PSPH,
PTEN, PTER, PTGS2, PTPN11, PTPRE, PTPRR, PWWP2A, PXK, PYCR1, QNG1, QRFP, RAB10, RAB11FIP2, RAB3GAP1, RAB3GAP2, RAB6A, RABL2A, RABL2B, RACK1, RALGAPB, RALGDS, RAPGEF2, RASAL2, RB1CC1, RBM18,
RBMS2, RCAN1, RCN1, REPS1, RFESD, RHBDD1, RHOB, RHOQ, RIOK2, RIOK3, RIOX2, RIPK1, RIPK2, RIPK4, RIPOR2, RLIG1, RNF103-CHMP3, RNF113A, RNF125, RNF13, RNF135, RNF141, RNF146, RNF149, RNF169,
RNF185, RNF227, RNF24, RNF41, RNF6, RNMT, ROBO1, ROBO4, ROS1, RPA4, RPF2, RPL12, RPL15, RPL32, RPS27, RPS6KA2, RPS6KC1, RRAS2, RRM2B, RRP12, RSL24D1, RSPRY1, RTN4, RUMY4, RUNX1,
RUSC2, RUSF1, RXRB, SACK1G, SACM1L, SAMD4A, SAMD5, SARS1, SATB1, SAV1, SBDS, SCAF1, SCARB2, SCRN3, SDAD1, SDCBP2, SDE2, SDSL, SEC14L2, SEC22B, SEC23B, SEC24D, SEL1L, SEL1L3, SEPHS2,
SERINC1, SERINC3, SERP1, SERPINB1, SERPINE1, SERTAD2, SESN2, SETD7, SFTPA2, SGIP1, SGPL1, SGPP1, SGTB, SH3BP5L, SH3KBP1, SH3RF1, SHMT2, SIGLEC9, SIGMAR1, SIKE1, SIL1, SLC12A4, SLC12A6, SLC19A2, SLC1A4,
SLC1A5, SLC22A15, SLC22A5, SLC25A16, SLC25A25, SLC25A29, SLC2A3, SLC30A1, SLC31A1, SLC33A1, SLC35F5, SLC38A1, SLC38A2, SLC38A7, SLC39A14, SLC3A2, SLC41A1, SLC41A2, SLC4A8, SLC6A9, SLC7A1, SLC7A11, SLC7A5, SLC7A6OS, SLC9A1,
SLC9A8, SLC9B2, SLFN5, SLTM, SLU7, SMARCA2, SMIM13, SMIM14, SMIM15, SNX10, SNX13, SNX19, SNX24, SOAT1, SOS2, SP140, SP140L, SPACA5, SPAG1, SPIN3, SPIRE1, SPNS3, SPOCK2, SPPL2A, SPSB1,
SPX, SQSTM1, SRFBP1, SRSF8, ST3GAL1, ST3GAL3, STAM, STAM2, STAT1, STAT2, STPG1, STRIP1, STX12, STX16, STX3, STX4, STX5, STX7, STXBP6, STYXL1, SUMF2, SUN3, SUPT3H, SUPT7L, SUPV3L1,
SURF1, SUSD1, SYBU, SYNE1, SZT2, TAF13, TAF1A, TAF1B, TAF4B, TAF9, TAGLN, TANK, TAPT1, TAX1BP1, TBC1D2, TBC1D23, TBC1D25, TCAIM, TCEA1, TCF12, TCP11L1, TCP11L2, TEP1, TERF2IP, TES,
TFPI, TGIF1, TGOLN2, THAP6, THG1L, TIMM44, TIMM9, TIMMDC1, TIPARP, TLCD2, TLCD5, TM4SF19, TMBIM6, TMEM167B, TMEM170A, TMEM185B, TMEM192, TMEM217, TMEM231, TMEM267, TMEM268, TMEM33, TMEM38B, TMEM42, TMEM70,
TMEM87B, TMX3, TNFSF13, TNFSF8, TNNC1, TOM1L1, TOM1L2, TOR1B, TP53TG5, TRAK1, TRAPPC8, TRIB1, TRIM25, TRIM26, TRIM31, TRIM36, TRIM39, TRIM4, TRIM44, TRIM52, TRIP4, TRPC4AP, TSC1, TSC22D3, TSEN15,
TSG101, TSLP, TSPYL4, TSTD2, TUBE1, TUFT1, TUG1, TULP3, TXLNG, TXNIP, TXNL4B, TYRP1, UAP1, UBALD2, UBE2H, UBE2J1, UBL3, UBXN2B, UCHL3, UFM1, UFSP2, UGCG, UGT1A7, ULBP1, UPP1,
USO1, USP11, USP20, USP25, USP36, USP53, UST, UTP25, VAMP2, VAMP4, VEGFA, VIPAS39, VPS11, VPS28, VPS37A, VPS8, VSIG2, VTI1A, WARS1, WASHC2C, WDR11, WDR19, WDR45, WIPI1, XBP1,
XPC, XPOT, YARS1, YIF1A, YJU2B, YPEL5, ZBED3, ZBTB38, ZBTB40, ZBTB43, ZC2HC1A, ZC3H8, ZCCHC8, ZCCHC9, ZCWPW1, ZFAND1, ZFAND2A, ZFAND3, ZFAT, ZFP36L1, ZFP90, ZFYVE1, ZKSCAN1, ZKSCAN8, ZNF12,
ZNF133, ZNF140, ZNF16, ZNF175, ZNF181, ZNF189, ZNF211, ZNF222, ZNF225, ZNF227, ZNF23, ZNF239, ZNF251, ZNF268, ZNF281, ZNF283, ZNF3, ZNF319, ZNF333, ZNF337, ZNF343, ZNF345, ZNF354B, ZNF391, ZNF397,
ZNF416, ZNF419, ZNF469, ZNF502, ZNF527, ZNF550, ZNF554, ZNF555, ZNF566, ZNF583, ZNF587B, ZNF623, ZNF641, ZNF655, ZNF691, ZNF697, ZNF711, ZNF740, ZNF770, ZNF773, ZNF79, ZNF844, ZNF862, ZNG1C, ZNG1E,
ZNG1F, ZNHIT6, ZPR1, ZSCAN21, ZSCAN30, ZSWIM7, ZSWIM8, ZUP1, ZXDB
